# Deficient Sensitized Chk1 Enhanced GSE127261 1

Organism: Homo sapiens
Source: Enrichr library RNAseq Automatic GEO Signatures Human
Set type: genes differentially expressed between conditions of a GEO RNA-seq study

Up-regulated or higher (250):
AC240274.1, ACSL6, ACTN4, ADAMTS1, ADCY1, ADGRA3, ADSS2, AEN, AFDN, AFF2, AGPAT3, AHNAK, AKAP1, AKT3, ALCAM, ANKRD33B, ANTXR1, ANXA2, ARHGEF11, ARMC6, ARSB, ASPH, ATP13A3, ATRNL1, ATXN1,
AUTS2, AVEN, B3GALT6, B3GLCT, B4GALNT1, B4GALT5, BCL2, BMAL2, BMP2K, BRIX1, C14orf119, C1orf21, C8orf33, CABLES1, CACHD1, CALR, CAMSAP2, CAPN6, CBFA2T3, CBX6, CCDC112, CCDC86, CHD7, CIRBP, COA7,
COL27A1, CST3, CTPS1, CTSG, DDX1, DDX21, DHX9, DNAJA1, DNAJC11, DNAJC5, DPY19L1, EARS2, EBNA1BP2, EEF1E1, EIF3J, EIF4E3, EIF5, EMX1, ENAH, ENC1, EPHB2, EPSTI1, ETS2, FABP5, FAM171A1,
FAM78B, FARSA, FAXC, FHL2, FJX1, FKBP11, FOXRED2, FRY, FUS, GALNT10, GALNT18, GAS2, GATAD2A, GGA2, GNL3, GOLM1, GPATCH4, GPR176, GPX1, GRWD1, GTF3C6, GTPBP10, GUCY1A1, HLA-B, HMGN2,
HNRNPAB, HNRNPM, HSPA8, HYOU1, ICMT, IFRD1, IFRD2, IPO4, IRX3, KCTD12, KHDRBS3, KIR3DL2, KLF3, KLHL42, LAPTM4B, LMO4, LRRC8C, LTV1, MAGI3, MAST4, MAT2A, MESD, MID1, MRPL1, MRPL20,
MRTO4, MYBBP1A, MYC, MYO1D, NAV1, NCOA5, NDUFAF4, NEO1, NEURL1B, NKX3-1, NOLC1, NOP56, NOTCH1, ODC1, PAK1IP1, PALS2, PARD3B, PCDH19, PDE3B, PDE9A, PFAS, PHACTR2, PIGW, PIGX, PLAGL1,
PLCL2, PLEKHO1, PNO1, PODXL, POGLUT1, POLR3B, POLR3H, POP1, PPIB, PPIF, PPM1E, PPM1H, PPM1L, PPP2R3C, PPP3CA, PPRC1, PPT1, PRKAR2B, PRMT3, PRPF19, PSD3, PSMC3, PSMG1, PTPN14, PTPRG,
PUS1, RAB3IL1, RALGAPA2, RAPGEF5, RASGRP2, RCL1, RGPD1, RIMS2, RIOX2, RNASEH2B, RORB, RPF2, RPL7L1, RPS6KA2, RRP15, RRP7A, RRS1, S1PR1, SCFD2, SDAD1, SEC11C, SEC61A1, SEPTIN3, SERPINB8, SH3PXD2B,
SHANK1, SIGMAR1, SLC12A2, SLC19A1, SLC1A3, SLC35F2, SLC39A11, SLC39A14, SLC5A6, SORD, SPART, SPECC1, SRD5A3, SRSF6, SSBP3, STARD7, STS, STXBP5, SVIL, TENT5A, TGFA, THY1, TMX4, TNFRSF8, TNFSF10,
TNIK, TOE1, TRIO, TRMT6, TSR1, TTC28, TTLL7, TWNK, UACA, UBTF, UMPS, URB2, UTP25, VANGL1, WDR3, WDR43, WDR77, WWC2, WWC3, XXYLT1, XYLT1, ZDHHC14, ZMPSTE24, ZNF618, ZSWIM5

Down-regulated or lower (250):
ABCC1, ABCG1, ACAD8, ACSF3, ADGRG1, ADM, AKAP10, ALDH1A2, ALDOA, ALDOC, ALKBH5, AMPD3, ANKZF1, APBB1IP, APOL6, ARAP2, ARG2, ARHGAP25, ARHGEF7, ARLN, ASMTL, ATG9B, BBS2, BHLHE40, BNIP3,
BNIP3L, BTG1, BTN3A1, BTN3A2, CABCOCO1, CALCOCO2, CASP10, CBL, CCDC88C, CD1A, CD1C, CD1E, CD84, CD99, CDHR1, CEP128, CHI3L2, CHRNA3, CIT, CLCN6, CLK3, CMAHP, CNOT6L, CORO1A, CRYBB2P1,
CSAG1, CSAG3, CSMD1, DAAM2, DCAF16, DDIT4, DGKA, DNTT, DYNC1H1, EDEM1, EFNA3, EGLN1, EGR1, ENO1, ENO2, ENTPD4, EPG5, ERAP2, ETV5, FAM162A, FBXL20, FDFT1, FGD5, FGFBP2, FGFR1OP2,
FNBP1, FXYD2, FYB1, FYN, GAPDH, GBE1, GCSAM, GFRA1, GNA15, GPI, GPR157, GRAMD4, GRK3, GYS1, HBP1, HDAC7, HECA, HELZ, HILPDA, HIVEP2, HK1, HK2, HPS4, HSD17B7, IAH1,
IGBP1, ING1, INSIG1, IRAG2, IRF2BPL, ISG20, ITGAL, JAM3, JMJD6, KDM3A, KDM4B, KDM5B, KDM6B, KDM7A, KIFC1, KLF10, KLHL24, KMT2E, KREMEN1, LDHA, LETMD1, LGALS8, LGALS9, LGMN, LINC03040,
LPXN, MAGEA12, MAGEA2B, MAGEA3, MAL, MAP3K3, MAPRE2, MDM4, MKNK2, MNMIP1, MOB3A, MOCS1, MYO18A, NADSYN1, NARF, NBR1, NCAPD2, NCAPD3, NCAPG2, NDRG1, NFKB2, NOTCH3, NRN1, OPTN, OR10R2,
P4HA1, PBXIP1, PDK1, PDK3, PEX5L, PFKFB3, PFKFB4, PFKL, PGAM1, PGK1, PGPEP1, PIGL, PIK3CG, PIK3IP1, PLAC8, PLCL1, PLCXD1, PLEKHA2, POFUT4, POLG, PPFIA4, PTPRC, PTTG1IP, PURB, PXYLP1,
R3HDM2, RAB33A, RAB5B, RASGRP1, RBM33, RBM38, RCBTB2, RGCC, RIMS3, RLF, RMI2, RNF113A, RP11-1023L17.1, RPL3, RTN4, RUBCNL, SCAI, SDAD1P1, SEMA4A, SEPTIN9, SH2D1A, SIAH2, SIPA1, SIPA1L2, SLC16A3,
SLC29A4, SLC2A1, SLC2A3, SPICE1, SPON2, SPRED2, SSH2, SSTR3, ST3GAL1, STAMBPL1, STARD4, STK17B, TCP11L2, TDRKH, TET1, THYN1, TMEM107, TMEM63A, TOX, TP53INP1, TPI1, TRAF1, TRANK1, TRBC1, TRBV12-3,
TRIM52, TSHR, TTC7A, UBE2H, UBR5, UTRN, VPS26B, VSIR, WASF2, WDR45B, WDR54, WSB1, XAB2, YEATS2, YPEL1, ZBTB25, ZC3H6, ZC4H2, ZGRF1, ZNF160, ZNF292, ZNF331, ZNF706, ZNF91, ZSCAN18

Study: GSE127261
